Silenced gene: AKIRIN1
Species: Homo sapiens
Database: CM4AI KOLF21J CRISPRi Gene Perturbation Atlas, Harmonizome

Up-regulated genes (246):
ACR, ADAMTSL5, ADORA3, AKNAD1, AMER2, ANKRD1, AP5S1, AQP1, AQP8, ASTL, ATP12A, AVPR1A, BFSP2, BHLHA9, BPI, BPIFC, BRMS1, C10orf67, C19orf67, C5orf52, C8orf74, CALB2, CAMK2A, CATIP, CBFA2T3,
CCDC27, CCDC68, CCL15, CD300LG, CD69, CDH5, CDRT15L2, CELF3, CENATAC, CHAF1B, CHCHD1, CHIT1, CHML, CHRNA1, CHST11, CLCA4, CLCNKB, CLEC20A, CMC2, CPA4, CPO, CRB1, CRX, CSNK2B, CTRB1,
CTXN2, CUL4A, DAPL1, DICER1, DNASE1L2, DOCK9, DUSP19, EFCAB3, EPS8L3, ERVW-1, FAM171B, FAM221B, FCMR, FCRL5, FGF10, FLNC, FRAT1, FXYD2, GALNT15, GATM, GJE1, GNAT3, GNG13, GNPNAT1, GPBAR1,
GPD1, GPR35, GPR50, GPR85, GRP, GSG1, H3C14, HAPLN2, HBB, HEPACAM, HRG, IFNK, IHO1, IL21R, IL33, IL36R, IPO7, IRX3, ISX, ITGA11, ITGA8, KCNB2, KLHL35, KLK7, KLLN,
KLRF1, KNG1, KRTAP5-10, LBHD1, LGALS14, LIN52, LOC102724877, LOC124905976, LRG1, LRRC10B, LRRC61, LY6H, LY6L, MADCAM1, MAGED4, MAJIN, MAMLD1, MCM8, MEDAG, MMP12, MNT, MOV10L1, MS4A18, MT1A, MUC22,
MYF6, MYOG, NCF1, NET1, NEUROD2, NKAP, NOG, NPIPB8, NR1I2, NR4A2, NR5A1, NUP133, OBSL1, OIT3, OLAH, OPRM1, OR2B6, OR51M1, OR5A1, P2RX7, PAK1IP1, PCDH8, PCDHGB4, PCP2, PDF,
PIH1D1, PLA2G4E, PLIN1, POLR1B, PPBP, PPP1R16B, PPP1R7, PRAM1, PRH2, PSCA, PTGIS, PTH1R, RAB37, RANBP17, RASA1, RASSF6, RBMXL3, RDH8, RGS13, RNASE7, RRP12, RUNX3, S100A14, S100G, SACK1A,
SCG2, SCGB1A1, SCGN, SCRT2, SDK2, SDR9C7, SEMA6A, SERTM1, SERTM2, SFPQ, SFTA2, SHLD1, SLC18A3, SLC22A3, SLC45A2, SLC5A7, SLC7A9, SMIM36, SMPD3, SPACDR, SPAG1, SPEM1, SQOR, SRL, STMN4,
STXBP6, SYT1, TBR1, TCF21, TCP11, TDRD6, TFPI, THPO, THUMPD3, TIMM17B, TLR7, TMEM100, TMEM139, TMEM184A, TMEM40, TMPRSS11F, TMPRSS13, TNNI1, TNNI2, TPPP2, TPPP3, TPSB2, TRIM55, TRIM77, TRMU,
TSTD2, TTBK1, UBTF, UFM1, UTP6, VMA22, VTCN1, VWA3B, WDFY4, WEE2, WFDC11, XCR1, ZCCHC18, ZDHHC6, ZMAT2, ZNF136, ZNF280D, ZNF705A, ZNF845, ZNF92, ZNRF2
